# TEX13B

Organism: Homo sapiens
Source: CM4AI KOLF21J CRISPRi Gene Perturbation Atlas, Harmonizome

Up-regulated genes (181):
CCNB3, PTGER4, ITM2A, FCER2, RFPL3, TSNAXIP1, CYP26B1, KISS1, C19orf67, CFAP47, ALOX15B, PODN, ALLC, LTB4R2, SLC46A3, SOX14, CCDC87, GJD3, MKI67, CATIP, C11orf16, CALCA, CDH10, OR10G4, SIRPB2,
CELF3, MAGIX, MUC13, C14orf180, DUXB, C7orf57, PSCA, H2BC8, MCUR1, MAZ, CNTN6, EDEM1, SMPD1, MXRA5, SERPINB12, RAET1E, ARHGAP8, PLA1A, SCN10A, OR10A2, UPB1, THEM5, DDX53, C2CD5, MOBP,
UBE2NL, LGALS4, BFSP2, CHRD, MINDY4B, OR9Q1, LCN12, JAK1, HBB, DPRX, GTF2H1, FBXO11, CCR3, MAGEA10, ABCA10, TNFRSF9, LDB3, AKAP17A, LMX1A, WFDC9, CTXND2, EGFL7, SLC38A8, ABCG4, DCST2,
FOXP3, OTP, GPRC6A, RBPJL, HPN, DRICH1, PADI6, AKR7L, MXRA8, LRRN4CL, IFITM5, KCNA2, CACNG1, ADCY4, CHI3L2, C8orf90, PCDHAC2, CCDC92, TIMCC, OR2AG1, GTSF1, TCEAL7, TMEM31, ZNF556, PTGS2,
DRD1, CD300LG, CCDC83, TCF21, NOTCH2NLB, MRPS5, TGM1, BTBD19, FAP, PRH2, TSPAN1, GPR34, SLC27A3, LILRA6, LCT, DRP2, MUCL3, SFXN3, PARVB, PNMA8B, CPA2, DRC5, HBA2, PCDHB6, EREG,
CFAP299, CCN3, LHX8, SLC41A1, SACK1A, ARHGDIB, KLK3, SERPINA10, PTGDR2, NRG2, CCDC148, GALNTL5, GATA1, TGM6, GNLY, PDZRN4, SLC25A45, FAM240B, CENPW, ASB17, PTPRH, MS4A4A, SCOC, ENTPD2, ITGAE,
H3C3, ATP9B, SMIM45, CD8B, NCAPG, ITGA10, PDE6A, LBHD1, ESPNL, MUC1, EDN2, GSG1, COQ10A, ZNF620, C1orf162, CORO7, FAM216A, EXOC3L4, TMED9, ASB10, IRX5, H2AC11, CALHM5, OR1A1, SOWAHB,
TZMP1, GSTT4, CCR6, CPSF4L, BTLA, DYDC1
